Organism: Homo sapiens
Source: Harmonizome dataset LINCS L1000 CMAP Signatures of Differentially Expressed Genes for Small Molecules
Set type: small molecule perturbation
Association: gene-small molecule associations by differential expression of gene following small molecule perturbation
Measurement: gene expression by L1000 assay

Increased expression (35):
- USP6NL (USP6 N-terminal like)
- PLAAT3 (phospholipase A and acyltransferase 3)
- PDGFRA (platelet derived growth factor receptor alpha)
- MTCL1 (microtubule crosslinking factor 1)
- ARMCX1 (armadillo repeat containing X-linked 1)
- SFRP1 (secreted frizzled related protein 1)
- LCN2 (lipocalin 2)
- MYBPC1 (myosin binding protein C1)
- MAF (MAF bZIP transcription factor)
- OSBPL1A (oxysterol binding protein like 1A)
- PTN (pleiotrophin)
- CCL20 (C-C motif chemokine ligand 20)
- ITM2A (integral membrane protein 2A)
- PAPSS2 (3'-phosphoadenosine 5'-phosphosulfate synthase 2)
- FBN2 (fibrillin 2)
- TNFRSF11B (TNF receptor superfamily member 11b)
- HOXC6 (homeobox C6)
- LGR4 (leucine rich repeat containing G protein-coupled receptor 4)
- TTN (titin)
- CFB (complement factor B)
- WDTC1 (WD and tetratricopeptide repeats 1)
- CITED2 (Cbp/p300 interacting transactivator with ED-rich tail 2)
- TMT1A (thiol methyltransferase 1A)
- PCOLCE (procollagen C-endopeptidase enhancer)
- RETREG1 (reticulophagy regulator 1)
- CHI3L1 (chitinase 3 like 1)
- GULP1 (GULP PTB domain containing engulfment adaptor 1)
- SOD2 (superoxide dismutase 2)
- FOS (Fos proto-oncogene, AP-1 transcription factor subunit)
- SLC39A6 (solute carrier family 39 member 6)
- PROM1 (prominin 1)
- KCNS3 (potassium voltage-gated channel modifier subfamily S member 3)
- WNT5A (Wnt family member 5A)
- CDH11 (cadherin 11)
- NIBAN1 (niban apoptosis regulator 1)

Decreased expression (21):
- F13A1 (coagulation factor XIII A chain)
- S100P (S100 calcium binding protein P)
- TIMM9 (translocase of inner mitochondrial membrane 9)
- GRIA2 (glutamate ionotropic receptor AMPA type subunit 2)
- TKT (transketolase)
- UTP14A (UTP14A small subunit processome component)
- DUSP6 (dual specificity phosphatase 6)
- HBB (hemoglobin subunit beta)
- TNFRSF12A (TNF receptor superfamily member 12A)
- ID3 (inhibitor of DNA binding 3)
- LMO3 (LIM domain only 3)
- RRS1 (regulator of ribosome synthesis 1)
- ACTN1 (actinin alpha 1)
- ZYX (zyxin)
- FAM107A (family with sequence similarity 107 member A)
- NQO1 (NAD(P)H quinone dehydrogenase 1)
- KRT7 (keratin 7)
- CDC42EP3 (CDC42 effector protein 3)
- C2CD2 (C2 calcium dependent domain containing 2)
- PDXK (pyridoxal kinase)
- NR2F6 (nuclear receptor subfamily 2 group F member 6)

Set: BRD-K52911425_GDC-0941_MCF7_3_h_1.11_um
